Mediated Microrna Arm-Imbalance Gastric GSE133629 3
Homo sapiens, Enrichr library RNAseq Automatic GEO Signatures Human

Study: GSE133629
Set type: genes differentially expressed between conditions of a GEO RNA-seq study

Up-regulated or higher (250):
RP11-495P10.10 STX16-NPEPL1 GABARAPL1 LCP1 TNFRSF10B RP11-368J21.3 RP11-401N16.2 SAPCD1 RP11-140L24.4 ANKRD22 ANPEP SENP3-EIF4A1 CREB3L1 COL13A1 DGCR6 PLXNB3 COL6A1 RDH16 PHKA1P1 CRACR2A STIMATE-MUSTN1 RP5-867C24.1 RP11-500M8.7 PRDX1 SPRY4
PRTN3 REP15 PTGDS ZNF90 RP11-5N19.3 RNF103-CHMP3 LTBP4 AC096949.1 GBX2 RUMY4 SPDYE2B AC012358.4 TAF9BP1 ANTXR2 PRR12 MDP1 UTS2 KRT8P12 AC241377.1 RP11-123C21.3 TNFRSF14 AGAP12P H4C15 RP11-393I2.2 BCORL1
TAPBPL NLGN3 RAC2 G6PD TNFRSF1A LIF POC1B-GALNT4 MTCYBP14 SGSH CCL22 TUBAL3 RP11-235E17.2 ARHGAP8 SRPX RP11-1021N1.1 SMTN NR1D1 RUNX3 AC255361.1 LHFPL6 NOTCH1 AF131215.1 ARF3 RP11-124L9.6 C1QTNF2
TSPAN1 SEMA4B MICE TTLL11 PORCN RP11-1415C14.3 COL6A2 APBB3 CXCL10 HLA-DOB HDAC10 HAS3 EDN2 TUBG2 EBI3 ADCY2 RTL5 SHC3 PLK3 NUTM2E SH3GL1P2 RAB3A SMIM35 GDPD5 SAMD10
FDFT1 IRF7 TRANK1 KRT16 EIF3CL RP5-850E9.3 PLEKHH3 LRFN1 SMIM11B LAMTOR3P2 TMC8 SOX7 ZNF625-ZNF20 RP1-76C18.1 CEP295NL LAMC2 LLNLR-271C9.1 GPAT2 ARHGDIB PMS2 FCHO1 SIGLEC11 L1CAM RP11-343C2.11 ZNG1C
PER1 FAHD2CP WDR27 RP11-397P13.7 SLC16A2 FN3K ULBP3 DNAJC19P5 SMARCE1P1 FAM241B LAMB2 SPINK4 MFSD2A CTD-2083E4.5 CDH7 CTD-2192J16.17 RASSF5 AC009022.1 KDM6B ITGB4 TLX3 LRFN3 TREM1 PLA2G4B YY1AP1
S100A4 HSPG2 AHNAK TGM2 SHISA4 DENND6B CCDC136 IL11 KLHL22 RPS28P7 PPP1R13L RNPEP CEMIP RP11-1070B7.1 H2AC18 FOXK1 ARHGAP26 SIPA1 SCN8A HDHD5 GPRC5C BAIAP2L2 SLC12A8 CLLU1 AF011889.5
AOX1 SLC24A2 GJB3 ENPP2 TBC1D3D GPR3 TMEM205 CAP2P1 BRD4 PLIN4 KCNMA1 MMP1 WASH4P KLHL26 KRT8P46 NIPAL2 TCEA1P2 AC004893.10 FBXL8 HOXA4 EFCAB5 ZNF385A ABHD14A-ACY1 KLHL41 PSCA
ATN1 IGSF8 HOMER3 SP8 LAMA5 LPCAT4 GPR39 PMF1-BGLAP OTUB1 PMS2P9 MAST2 PRSS27 RP11-834C11.7 ITGA10 PBOV1 CCR4 LEAP2 ZNF439 FAM131C PPP1R1B DPYSL4 SEMA7A NPAS2 FOSL1 RIPK4
RP11-974F13.5 DNAAF3 ATG12P2 ZNF185 BCL2L2-PABPN1 MYH15 REEP6 POM121B MTND4P15 SAXO5 ECM1 ATP11A A2ML1 LSM12P1 OR7E59P WFDC3 RPL9P16 RP11-903H12.5 RFX1 ANKDD1A NFASC MILR1 SEMA3G ITGAL NGFR

Down-regulated or lower (250):
SERF1A, HYLS1, BRICD5, ALPL, GNG7, CD96, COL25A1, SYS1-DBNDD2, RAMACL, SPARCL1, NPY4R2, HSPA1B, HPGD, FOLR1, RP11-299J3.6, FNBP1P1, SGPP2, ZBTB45P2, CPLX3, NQO2, S100A1, RSPO3, KLK2, EGF, TUBA1A,
RPL7L1P10, RHOH, SCN9A, TMEM52B, NPW, AC000095.12, VMAC, KIT, KCNIP3, OTUB2, CYP4X1, FOXQ1, MBLAC1, DOCK8-AS1, ADM2, PSMC3, CRB1, CHST7, LGSN, PRRX1, TNR, SRSF3, CD4, DPYSL5, NDRG2,
F10, PRIMPOL, PSMC5, ACOT1, SLC6A4, LUM, RASSF6, KBTBD3, KCTD21, GATA3, MYO18A, TNFSF10, EZR, GABRG2, MYLK2, RPL7P21, ST8SIA4, HNF1B, CHRDL2, RP11-257K9.8, PDE6B, ETV7, HRG, ZSWIM9, TRPC5,
SAMD11, KLRC4, PKDCC, SRI, E2F3P2, STAC3, ACTC1, NPB, ADCY5, OTOGL, SPATA9, TPI1, SLC38A5, TTC16, RP11-298I3.5, CHST4, PZP2P, NPR1, FAM153A, RSPH9, CTNNA2, IGFBP5, MYH4, CLUL1, GPR151,
MMP11, FLRT3, CRYAB, RP11-288K12.1, HSPA1A, APOBEC3B, CTC-295J13.3, HNRNPA1P33, FGF18, ALPP, SYCP2, FGF21, CD74, MEMO1, MASP2, MICAL2, IFNWP19, C4B_2, RP11-75A9.3, AGGF1P8, RP11-206L10.8, PARD6G, COL3A1, GPR78, FGL1,
ZNF746, RARB, VOPP1, KCNK15, CEACAM5, MAPK4, KLRC3, TC2N, OR7E94P, SCOC, GLYATL1, SVOPL, EVI2B, ALPI, GABRQ, TPRG1, NSRP1P1, MED17, VTN, MAP2, KCNJ2, ETV1, SLX1B, LMO3, CBX3P2,
RP11-213G2.1, CICP14, POU5F1B, RP11-277P12.6, HHIPL2, MYT1L, NECTIN4-AS1, TLR10, AKT2, PRICKLE2, GJB7, GALNTL6, OPRK1, HMCN1, TTC22, CCND2, SPMIP11, RPL41P2, RP11-515E23.1, RGS16, MMP24, ANKRD1, MFAP5, TM6SF1, AC026348.1,
TAFA2, MYO1B, INIP, CCDC28A-AS1, ANKRD18EP, MMP13, MYH1, PBX4, C11orf16, AC093642.5, GALNT4, RIC3, BMS1P8, AC005943.2, METTL18, AC068533.7, H4C14, LMAN1L, SIMC1, FAM13C, KRCC1, CENPS-CORT, HOXC4, LACC1, ZNF20,
CABP7, ACRV1, AC013264.1, PTGIR, NUGGC, TRIM60P18, CRACR2B, EBLN2, TLR8, EIF5A, CD300E, PABPC4L, IL11RA, PRSS56, AKR1B10, PEX11G, KCNRG, TUBA1B, COL15A1, MTTP, TYRP1, LRRFIP1P1, NANOS3, WDR72, PGBD1,
RP11-403I13.10, SAMD15, IQCF1, GDF5-AS1, DOK4, SOX2, PCDHGB4, TRIM74, ZNF487, RP11-574F21.3, CTD-2124B8.2, MFAP4, RP11-814E24.3, STAT5B, RP11-977G19.10, KLRC2, TMEM25, ZDHHC8BP, DOCK8, CACNA2D4, CFI, SMIM11, FAM169BP, SLC22A3, APBB1
